CPC007 HCC515 6H-BRD-A58924247-10.0
Homo sapiens, Enrichr library LINCS L1000 Chem Pert

Set type: genes differentially expressed after treatment with a drug or compound
Resource: https://clue.io/

Up-regulated or higher (66):
CDK10, NPAT, HSP90B1, LMX1B, F3, DECR2, NPAS2, PTGDR, HLTF, CDC40, PAX4, KRT4, DERA, CORO1A, TMEM161A, PTK2B, ADARB1, CDC14A, ALDH18A1, WDR7, ECEL1, PPP2R5D, NOX1, DNAI2, HIGD1B,
NPRL3, TIMELESS, KCNQ2, APEH, ZNF586, CPD, TANK, TAF4, PLCE1, REG1CP, CD44, HIGD2A, HEMK1, ITGB3, ENDOU, XK, SPEN, PTMA, MAPRE3, KCND3, AASS, HOMER2, CDK16, GPR22, PRKX,
HSPH1, CBLB, TAF6, MELK, IGHM, CD93, DICER1, C5, COPZ2, DDB1, TLCD3A, PHGDH, KCNJ12, HNF4G, ATXN10, WFDC8

Down-regulated or lower (61):
HMGCS1 CALM1 CDC14B NALF2 ADAM28 RASA1 FFAR2 HROB SPAG7 ZSWIM1 ZWILCH APMAP DLEC1 FHL1 EML3 STAT5B VAT1 GTF2E2 TBP EXOSC2 CREBBP TMEM230 CREBZF HOOK1 DNAH3
ATF4 AURKA SMNDC1 C2orf72 PIK3R4 CYP2A7 GCAT CTSE REX1BD DLK2 ABHD2 ZXDC HBB EGFR GYPA AMBN SGCB ATP5PO DCTN3 STMN1 RALA ZSCAN5A VAV3 ARHGAP33 CTTN
NELFB ATF6 TMEM248 EIF1AX ADM PNKP PIN1 EFCAB14 DAXX CENPM CEP135
